HOXB5
Homo sapiens, CM4AI KOLF21J CRISPRi Gene Perturbation Atlas, Harmonizome

Up-regulated genes (266):
ABHD15, ACE2, ACRBP, ADAM18, ADH7, ADM5, ADTRP, AGFG1, AKR7A3, ANKK1, ANXA8, APOB, APOL5, APOLD1, ASCL3, ASIC4, ATP5F1E, ATXN10, ATXN7L3B, BIRC3, BPIFB1, C11orf16, C1orf174, CAB39L, CABP7,
CBLN2, CBY2, CCDC154, CCDC17, CCDC182, CCDC42, CCDC60, CCDC83, CCNI2, CCNY, CCR4, CD200R1, CD22, CD244, CD27, CD48, CD53, CD79B, CDH19, CELF5, CENPH, CFAP157, CFAP99, CFI, CHRD,
CHRNB4, CKMT2, CKS2, CLEC4C, CLSTN1, COMMD2, CT55, CTAGE4, CTAGE9, CYP27B1, DCT, DDX11, DNAJC5G, DNASE1L2, DPRX, DRC5, DYNAP, EIF4G3, ELOVL2, ERLEC1, ERVV-2, ESX1, ETV7, F2RL2, FABP12,
FAM216B, FAM234A, FATE1, FCRL5, FGD2, FGF17, FGF9, FIBIN, FYB1, GCOM1, GH2, GLA, GOLGA1, GPR78, GPX4, GRM2, GRM6, GSG1, GSTT2B, H2BC3, HCRTR1, HCRTR2, HID1, HLA-G, HMX1,
HSPA1L, HTR1B, IL11RA, IL17REL, IL1A, IL21R, IRX4, ITGA8, ITGAD, KCNE1, KCNJ10, KCNK4, KIF2C, KLF10, KLHDC9, KLHL33, KRTAP5-11, LAMTOR3, LCT, LIMS2, LIN54, LOC102724877, LPA, LPO, LRP8,
LRRC10B, LRRC55, LRTM3, LTB, LY6G6C, LY6G6D, LYPD5, MAGEB17, MANSC4, MAP3K6, MCCC2, MDFI, MIEF1, MS4A15, MSX1, MYADML2, MYH4, NAPSA, NFE2, NIPAL4, NOTCH3, NPR1, NPSR1, NT5DC4, NUCLEOLIN,
NUSAP1, NUTM2G, ODAPH, OGFOD2, OLFM3, OPN1SW, OR11H4, OR8D4, ORC6, OXER1, P2RX2, PABPC1L2A, PANK1, PCDHGA2, PCDHGB1, PDE1B, PDE4DIP, PIH1D2, PLA1A, PLA2G12B, PLP2, PLVAP, PNLIP, PNMA6A, PNMA8B,
PNOC, POTEF, POU3F2, PPP1R14B, PPP3CC, PRELID3A, PRKCB, PRM1, PSMD9, PSTPIP1, PTCRA, PTGER2, RAB7B, RAMP1, RAVER1, RETNLB, RFLNB, RGS11, RNF224, RORC, RSPH6A, RSPO2, RTN4RL1, SAA4, SAPCD1,
SCG3, SERPINC1, SF3A2, SFTA2, SH2D1A, SH3BP5L, SIGLEC7, SIX1, SLC11A1, SLC16A5, SLC17A3, SLC22A16, SLC22A25, SLC25A31, SLC28A2, SLC36A2, SLC39A4, SLC39A9, SLC5A7, SLC60A1, SLITRK6, SLX1A, SMPX, SNPH, SNTN,
SPMAP1, SRGAP2, ST8SIA2, STING1, SUV39H1, TAS2R31, TCAF1, TEX11, TMEM132B, TMEM88, TMIE, TMPRSS7, TNFSF15, TNNI3K, TPBGL, TRIM15, TRPA1, TSNAXIP1, TSSK1B, TTC22, TYR, UGT3A2, UPF3B, USP26, VKORC1L1,
VPS50, WFDC13, WFDC6, WNT7A, YIPF4, YJU2, ZAN, ZBED6, ZC3H6, ZMYND10, ZMYND15, ZNF396, ZNF420, ZNF593OS, ZNF705A, ZNF99
